Organism: Mus musculus
Source: Enrichr library RNAseq Automatic GEO Signatures Mouse
Set type: genes differentially expressed between conditions of a GEO RNA-seq study

Up-regulated or higher (250):
Abhd17b, Acaca, Actr3b, AF529169, Ahnak2, AI607873, Akap1, Ank, Anxa2, Apbb2, Aplp2, Apoe, Arhgap24, Arhgap26, Arrdc4, Atp1a3, Atp6v0d2, Axl, Baiap2l2, BC094916, Bhlhe40, Brd8, C3, Cacna1a, Cadm1,
Ccl6, Cd200r4, Cd22, Cd244a, Cd274, Cd28, Cd44, Cd5, Cd63, Cd74, Cd83, Cd9, Ch25h, Chst2, Clec1a, Clec7a, Clec9a, Clhc1, Cmpk2, Cox6a2, Cp, Cpeb1, Csf1, Csf2ra, Cspg4,
Csprs, Cst7, Ct55, Ctnna3, Ctsb, Ctsl, Cxcl10, Cxcl9, Cyb5r1, Cybb, Dab2, Dact1, Ddhd1, Dipk2a, Dkk2, Dnajb14, Dock6, Dpp7, Dpy19l4, Eea1, Efr3b, Egln3, Ell2, Ero1a, Etl4,
Etnk1, Fabp3, Fabp5, Fahd1, Fam20c, Fat1, Fgf2, Fgl2, Fgr, Flt1, Fmn1, Fxyd5, Galc, Gas2l3, Gas6, Gas7, Gbp6, Gca, Gfap, Gls, Gm10118, Gm15367, Gm15824, Gm7609, Gm8356,
Gm9821, Gnas, Gng12, Gnptab, Gpnmb, Gpr162, Gpr65, Gvin3, Gvin4, H2-D1, H2-K1, H2-M3, H2-Q6, Hcar2, Herc6, Hif1a, Cpd, Hpse, Ifi204, Ifi205, Ifi206, Ifi211, Ifi213, Ifi27l2a, Ifi44,
Ifit2, Ifit3b, Ifitm2, Ifitm3, Igf1, Inf2, Iqcg, Isg20, Itgax, Kcnj2, Klrb1b, Lag3, Ldlr, Ldlrad3, Lekr1, Lgals3, Lgals3bp, Lgi2, Lilrb4a, Lox, Lpl, Lrguk, Lrrtm3, Ly6a, Ly9,
Lyz2, Mamdc2, Map3k20, Micu3, Mif, Miga1, Mitf, Mrc2, Mx1, Myo1e, Myo5a, Nab1, Nampt, Nceh1, Nlrc5, Npm1, Nrp1, Nrp2, Oas1c, Oas1g, Oas2, Oas3, Oasl2, Optn, Or14j2,
Or14j4, Or14j9, Or5v1, Or5v1b, Parp14, Pdcd1, Phf11d, Pianp, Plaur, Plekha1, Plekhh2, Plet1, Ppfia4, Prdx4, Prr5l, Psat1, Ptchd1, Ptgfrn, Qpct, Rab7b, Rai14, Ramp1, Rassf3, Rcbtb1, Rftn1,
Ric1, Rnf17, Rnft1, Rraga, Rsad2, Rtp4, S1pr1, Samd9l, Sdc3, Sepsecs, Serpine2, Spp1, Sh3bgrl, Sh3pxd2b, Siglecf, Slc12a2, Slc26a9, Slfn5, Socs6, Xdh, Sp100, Sp140, Speg, St8sia6, Stat1,
Stat2, Sulf2, Tmem154, Tmem163, Tmem51, Tmpo, Tnfsf8, Treml2, Trim25, Trim30a, Trim34a, Trpc4, Trpm1, Trpm6, Usp12, Usp18, Wfdc17, Xaf1, Xylt1, Zbp1, Zbtb43, Zc2hc1a, Zfp2, Zfp268, Zfp704

Down-regulated or lower (250):
Actg1, Actn1, Adcy1, Adcy8, Adgrg1, Adgrl1, Adhfe1, Agap2, Aldh3a2, Alox5ap, Ano3, Apbb1, Aplp1, Apobec2, Arhgap35, Armc3, Astn1, Atp1a2, Atp1b2, Atp2b2, Atrip, Bank1, Bbs9, Bend6, Blvrb,
Hpca, Camk2a, Camk2n1, Camk4, Cd276, Cdc42se1, Cdh23, Cdr1, Cebpd, Celf5, Cep152, Cep68, Chchd1, Chek2, Chst7, Chst8, Ciapin1, Clec16a, Cnn2, Cnot8, Col14a1, Col26a1, Cpe, Cplx1, Cryl1,
Csk, Ctnnd1, Ctnnd2, Ctxn1, Cxxc5, Cyfip2, Cyth2, Dact3, Ddn, Diras2, Dkk3, Dlgap1, Dlgap3, Dnajc6, Dnm1, Dynll1, Dzank1, Efnb2, Elmo1, Endod1, Entpd1, Hlf, Epb41l1, Erdr1x, Etv5,
Fam107a, Fam110a, Fam171b, Fam81a, Fbxl16, Fbxo41, Fer, Fgfr3, Fiz1, Fry, Fscn1, Gad2, Garnl3, Gimap6, Glul, Gm15530, Gm1818, Gm5447, Gnao1, Gp9, Gpm6a, Gprc5b, Grwd1, Hbb-bs, Hes1,
Hfe, Hmox2, Hpcal4, Hpgd, Idh2, Ift52, Itga9, Jak1, Jcad, Kalrn, Kcnb1, Kcnt2, Klhdc8b, Klk8, Lcor, Ldhb, Leng1, Limd2, Lmtk2, Lpxn, Lrba, Magoh, Mal2, Mamld1, Map1b,
Map2, Mdfi, Mfap3, Mgat4a, Mgat5, Mmp28, Mob3a, Mpp2, Mrpl46, Mtss1, Mycl, Myo1b, Myo1g, Ncan, Nckap1, Nedd4, Nefl, Nfkbib, Nlrp1a, Nmt1, Notch4, Nrsn1, Olfm1, Olfm2, Olfml2b,
P2ry13, Pak3, Pcsk1n, Pde4b, Phactr4, Phaf1, Phyhipl, Pitpnb, Pitpnm3, Plcl2, Pld1, Plppr3, Plscr3, Pmepa1, Pnp, Poc1b, Ppp1r10, Prkab1, Prkca, Psma6, Psma7, Ptprm, Pxk, Rab11a, Rab39a,
Ralgps1, Rapgef5, Rarg, Rasgrf2, Rassf5, Rbfox1, Rbmx2, Reep1, Rhoh, Rmp24, Rnase4, Rps27a-ps3, Rtn1, Scg5, Selplg, Sema4b, Serpinf1, Sesn1, Siah2, Siglece, Slc17a7, Slc1a2, Slc24a2, Slc2a5, Slc4a10,
Slc4a4, Slco4a1, Slitrk5, Smpdl3b, Smyd4, Snap25, Snn, Snph, Snrpn, Snx17, Sparcl1, Spock1, Sptbn2, St3gal6, Ston2, Stxbp1, Syt1, Tanc2, Tcp11l1, Tgm2, Thoc7, Tjp1, Tm4sf20, Tm6sf1, Tmem128,
Tmem204, Tmem267, Tmod2, Tppp, Tpst2, Trim47, Trp53i11, Tsc22d3, Tstd2, Ttc28, Tuba1a, Txnip, Unc80, Upk1b, Upp2, Usp22, Usp24, Ust, Wasf2, Zdhhc14, Zfp658, Zfp706, Zfp970, Zswim3, Zswim5

Gene set: Cx3Cr1-Gfp Ps2App Alzheimer Disease GSE89482 1
Study: GSE89482
